Tet1 (DataSet_11_219)
Mus musculus, KnockTF

Method: differential expression after knockdown or knockout of a transcription factor or cofactor; direction is not given

Most changed genes, in the source's order (200):
Kcnj13, Slc13a4, Cytl1, Npas4, Serpina3n, Otx2, Pcolce, Evpl, Kcne2, Tagln, Ttr, Slc6a13, Col1a2, Steap1, Enpp2, Aldh1a2, Kl, Gla, Ackr5, Gm8221, Plbd1, Trh, Wdr86, Gdpd3, Serpina1c,
Mamdc2, Fmod, Pam, Gjb2, Mgp, Aqp1, Krt18, Clic6, Ptgds, Pop4, Wfdc2, Slc22a6, Thbs4, Sema3b, Zic1, Rdh5, Slc6a20a, Topbp1, Defb11, C2, Cd74, Igfbp2, Prkcd, Fos, Myl9,
Serping1, Aebp1, Krtap3-2, Rab37, Spry2, Cox8b, Ldoc1, Acta2, Rnase4, Trpv4, Sphk1, Slc13a3, Slc6a12, Crabp2, Zfp429, Ldhd, Ecel1, Prlr, Sostdc1, Hhatl, Calml4, Tnnt1, Sfrp5, Cnn1, Erdr1x,
Cfh, Nupr1, Tuba1c, H2-Ab1, Serpina1a, Col9a2, Col1a1, Sulf1, Mpzl2, Pcdh17, Thbd, Tpm2, Cox7b2, Tnxb, Uqcc6, Rgs16, H2-Eb1, Ptgis, Perp, Rasgef1c, Fastkd3, F5, Folr1, Pgam2, Vwf,
Itih2, Exosc9, Arc, Egr2, Zic4, Bmp7, Dkk1, H2-T23, Gkn3, Ca14, Rbbp9, Crispld2, Resp18, Inmt, Ccr6, Trhr, Mtrr, A430093F15Rik, Stbd1, Tgfbi, Cartpt, Snapc1, H2-Aa, Klf2, Fcrl2,
Crip1, Or1q1, As3mt, Rfesd, Lbp, Gstm5, 2610507I01Rik, St6galnac2, Arhgef16, Btg2, Prim2, Gpr68, Hspb8, H2-Q7, Col3a1, Vtn, Cldn5, Tas2r113, Cdh15, Fap, Mc3r, Lama1, Asgr1, H2-K1, Efemp2,
Srd5a1, Serpina1e, Cldn2, Myh11, Slc39a4, Nrsn2, Glrx, Sdr42e1, Lama2, Bdh2, Cort, Rln1, Lhx3, Foxc1, Eps8l2, Kank1, Has1, 4930429F24Rik, Slc4a5, Egr4, Zfp458, Gm5797, Dtl, Pla2g2a, Cdkn1c,
Adat2, Angpt2, Gng11, H2-Q5, Cd59a, Tcn2, C3, Dusp1, Comp, Flna, Prph, Lgals1, Spp1, Neat1, Chrna6, Bst2, B3galt1, Ddr2, C1ql3, Vwa1, Pisd-ps3, Scarf2, Myo7a, Aldoa, Gstz1
